# BRD-K03829970_-666_A375_6.0_h_10.0_um

Organism: Homo sapiens
Source: Harmonizome dataset LINCS L1000 CMAP Signatures of Differentially Expressed Genes for Small Molecules
Set type: small molecule perturbation
Association: gene-small molecule associations by differential expression of gene following small molecule perturbation
Measurement: gene expression by L1000 assay

Increased expression (37):
PLAGL1 CA2 TXNL4B TCF4 IDH2 MAOB CAB39 ANGPTL2 RGS2 PEG3 IGHM ADH1B CEBPA ACTA2 ASPN CLU PCSK6 GATM DNAJB9 FXYD6 FOXG1 PBX1 DCN CCND2 HMGCS1
GSTA1 TIMP2 AK4 ATF5 RBP4 GATA2 FGFR3 HTRA1 FNBP1 PTN 1060P11.3 ALDOB

Decreased expression (37):
- CKLF (chemokine like factor)
- DDIT4 (DNA damage inducible transcript 4)
- TGFBI (transforming growth factor beta induced)
- CIAPIN1 (cytokine induced apoptosis inhibitor 1)
- TRAPPC3 (trafficking protein particle complex subunit 3)
- OSBPL10 (oxysterol binding protein like 10)
- TNC (tenascin C)
- OGFOD3 (2-oxoglutarate and iron dependent oxygenase domain containing 3)
- HSPA8 (heat shock protein family A (Hsp70) member 8)
- CCNA2 (cyclin A2)
- HOXC6 (homeobox C6)
- NRG1 (neuregulin 1)
- XPO7 (exportin 7)
- MET (MET proto-oncogene, receptor tyrosine kinase)
- PRAME (PRAME nuclear receptor transcriptional regulator)
- NETO2 (neuropilin and tolloid like 2)
- RPL22 (ribosomal protein L22)
- MOK (MOK protein kinase)
- SCAND1 (SCAN domain containing 1)
- TCN1 (transcobalamin 1)
- MSLN (mesothelin)
- TM4SF1 (transmembrane 4 L six family member 1)
- CXCL8 (C-X-C motif chemokine ligand 8)
- CCND1 (cyclin D1)
- SEL1L3 (SEL1L family member 3)
- FOSL1 (FOS like 1, AP-1 transcription factor subunit)
- CALB1 (calbindin 1)
- RRS1 (regulator of ribosome synthesis 1)
- NEFL (neurofilament light chain)
- RPS4Y1 (ribosomal protein S4 Y-linked 1)
- RTN1 (reticulon 1)
- MRPL12 (mitochondrial ribosomal protein L12)
- MYOF (myoferlin)
- ITGA6 (integrin subunit alpha 6)
- LYZ (lysozyme)
- NET1 (neuroepithelial cell transforming 1)
- SLC7A11 (solute carrier family 7 member 11)
